# DA125942 experiment 29

Organism: Homo sapiens
Source: LncRNA2Target, expression changes after lncRNA knockdown or overexpression

Genes that go up (1821):
KCNB1 TOMM40 AMMECR1L PRELID3A DDX39A HDAC11 PPP1R35 GPS2 KIF5B SLC16A14 DDX18 DAGLA ZNF239 GSTO2 MED26 METTL6 RTCB WEE1 PICALM TCEA2 UBE2F F2R FNBP4 ZFTA RRS1
ANAPC10 NT5M NCBP2 WASH2P ANXA8L1 PNN C12orf75 GPHRB SNAPC2 FUBP1 TENT5A HIC2 SLC6A8 ZNF33B NOL8 SPATA18 RPL37A TFAP2A RIOK3 STC2 WDR5 PHF7 NDC80 ELFN2 PMP22
BLOC1S2 SF1 BAIAP2L1 DTWD1 POLR3F EPM2AIP1 ZNF274 WRN ALPK3 AEBP2 GFOD1 DECR2 CDKN1A FXR2 CCN2 SERTAD1 RPS6KA4 PTPRN ZFP36 MAGEF1 TNNC2 CCDC174 GBA1 TMEM248 NOMO3
ELOVL4 HRAS NEK7 LBX2 C19orf48P ZBTB48 TMEM52B SUSD1 MC1R RNF19B BRI3 GNG12 TAF10 PCGF6 KAT14 TRMT5 CRISPLD2 RGS11 CXCL2 SLC30A3 RSPH14 TCF20 OTUD1 PRRX2 ARHGAP39
IRX5 KDM2B C17orf58 RAB7A MBTPS2 TEDC1 ZNF329 NUSAP1 RETREG1 ZNF503 SPIRE1 CHD5 ZDHHC8BP NKD2 FLNC FLJ31945 SIMC1 MB21D2 FAM174A DNAJC27 FAM120A RUBCNL TST VPS28 HOXB1
CHGB ANKRD16 HEMK2 DEK SHBG PILRB PNPT1 PHYH YBX1P2 STXBP3 YBX1 SURF6 TMEM141 TGDS LINC00114 FGF2 CBLN3 DUS3L TMEM267 CRYBB2 PIM1 NKIRAS1 USP36 CDNF PPIE
DUSP28 GSDMD ZNF442 CDK20 KREMEN2 PPP1R16B SH3RF2 CDC20 TAF7 RBM41 ATP11AUN SHD IFI27 MIB1 UBE2C THOC5 ZDHHC17 DHRS4L2 INIP SNHG32 RAB32 AMH ZNF331 LRRC14 CACNA1H
ATAD1 FNDC5 FEM1B INKA1 ZNF407-AS1 KMT5A SCHIP1 ZNF416 IL18 FRS3 NT5C2 GALT CHCHD7 ARK2N RBMS3 GSE1 GADD45B KIF23 EPB41L4A-AS1 ACOT11 HNRNPUL1 CDKL2 FLOT2 NFIL3 SURF1
ZNF91 EID2 RHOA MKX MFNG METTL2A SH3BP2 ADARB1 CHST3 ANKRD37 EGR1 CES2 MED22 LOC644422 TERF1 CDR2L BTG2 HSPA6 STK38 ADAM23 WDPCP SRSF12 TMEM87A ZNF664 CITED2
YIPF3 CD83 ATP11B NRXN2 XRCC3 GPR68 H3C10 GRM2 UBN1 SLC25A28 TEX15 GPATCH2 BBOF1 LOC441241 FAIM EXOSC9 SPRTN ZNF621 TYSND1 TAF4 SHTN1 BOD1 CDCA7L VPS72 TRIB3
ARPC1B TRIM68 FCRLB CYP46A1 ISOC1 GFOD3P CRY2 CNRIP1 POGK PRMT9 SIRT1 ERF SEPTIN3 PPM1F PLTP LIMK2 ZMYND15 KIAA1958 OLFM1 JARID2 SLC25A26 MEX3C THOC7 MAP3K21 PRKACB
TPRKB BORA ANKMY1 ASNS ATAD3A NRIP3 ZNF419 ZNHIT6 HMGN1P38 RBM11 METRNL JUND HARBI1 RPL39L CEP68 CFDP1 SYT11 RFESD SMIM19 HOXA5 ZNF326 ANKRD6 ADPRS SLC7A2 OPLAH
BCL7C RIMKLB WDR20 ERO1B SPATA7 ID3 VKORC1L1 GPR27 CCNC ABCA1 CHLSN SENP6 ZNF93 ZNF597 H2AC6 HMGB2 SNAPC1 RPRML TMEM145 IGDCC3 COL8A1 E2F2 LDLRAP1 CCT6B STMN1
SPIN3 NCAPG2 CAMK1 RXYLT1 DMKN PPP1R3C TNFRSF6B ABCC8 RBM25 MVB12B ZC2HC1A SYNGR3 TMX4 PMAIP1 C8orf33 LTAP1 FBXO21 FAR1 IAH1 SH3GLB2 CDIN1 OBI1 TRIM23 DRG1 FERMT2
EIF4E3 GTF2A2 BTN2A3P ABITRAM SYNM WNT3 ICE2 TCEAL4 EMC8 MOXD1 PSMC3IP ACOT4 KCNK12 HLA-DPA1 ILKAP FCAR KIF7 VWF FTL DHX34 NAA15 ZNF526 NTN1 LYPD6B PPP2R3C
GSTM2 FRMPD3 VPS37D TGOLN2 C1orf198 MATN3 LOC441268 ZNF532 C8G RCBTB2 PLXNB1 TMEM268 DPYSL4 TAF1L H1-0 GALR2 FUCA2 RBP7 CBX6 SMG6 AZIN1 PSMG1 HMGCL TGFB2 ABHD14A
GABPB2 MAP3K20 FGGY ZNF606 CLTRN MOCOS SLC9D1 CRELD1 KIAA0753 MAP1LC3B RABEPK FAM110B UAP1L1 TMEM18 GCC1 DUSP12 DOCK8-AS1 ZNF285 DHDH B3GALNT1 BMP8B KLF11 LMAN1 MIR7-3HG TMEM192
PSTPIP2 CDKN2AIP RBPMS REEP2 DNAJC25 ZNF136 ITPR3 TUBAP2 NAP1L4 ZNF134 THPO BSN TMEM115 H2AC20 NGF KATNA1 ESYT2 AASDHPPT LOC285074 SNAI2 ATP23 LRRFIP2 PKD1 PRR14 MSH3
RDH13 ZNF350 SRSF7 SFXN4 GNAT2 TNFRSF12A GARRE1 SCYL2 MAPK9 FOXRED2 ASB1 IL17D ADNP2 IFT70A LARP4 ZNF763 PPP1R12C CD55 C6orf47 SLC39A9 FNDC1 PIH1D1 AKTIP TEAD4 CFAP157
SLC22A15 LOC643888 LHX4 GADD45A SLC43A2 KBTBD11 ACP1 RSRC2 TYRO3 CHKA PPP1CB DYNLT3 WASHC3 NIBAN1 DUSP14 PMS2P5 NCOA4 DPF2 UBC MX1 BTBD1 ZNF830 LATS2 CATSPER2 CBX1
ENAH PPP1R13B FAM181B POC5 ZP3 APBB3 TTC4 CENPB MIS18A PIM3 JOSD1 ATF4 PROSER2 EEF1A2 GAS2L3 ZXDC PRKAG1 F3 KLHL15 ACTA2 TESK1 PRR11 RUSF1 LMO7 COCH
DCAKD RHOD FRAT2 H4C12 RTN4R PTH1R C3orf70 NSMF CYP20A1 MAPK1IP1L NEDD4L ZNF280C PAQR7 DDRGK1 AGK KLHL9 TSSC4 STX8 PRPF3 LRRC8E BTG1 INPPL1 CRK JMJD7-PLA2G4B WHAMM
ZCCHC8 MARCHF4 TXNRD2 CEBPA PSD2 HIRIP3 CEBPG ZNF271P SDE2 HMOX1 LTBR MECR MYLK4 HNRNPLP2 LIN7B FRMD6 SLU7 OXCT1 SCYL1 DYRK1A CHEK1 NEDD1 LEMD2 KANSL2 NGLY1
H3-5 PRKAB1 PLEKHO2 HDIP1 SUN2 EFHD1 SLC16A9 SMNDC1 KLF13 LCP1 ANKRD36 DLL1 IL24 MEX3B CCDC136 H2AC18 CCDC102A CTSB FABP5 PIGB MCM9 CORO2A SNX21 RNF32-DT BRWD1
GOLM2 ARHGEF2 SERTAD2 LOC401357 DDOST ARRDC4 SMAD5 ADAP2 PWWP2B PDCD6 PLA2G4C DPY19L3 TMEM74B PRR4 AHNAK2 MAN1C1 TAF12 PDIK1L MAP3K4 DMC1 ATP6V1B1 C9orf152 BLVRB ZNF146 MIP
SNAPC5 AMZ2 AZI2 P3H2 SELENOS REXO1 AEN MIMS1 CLCF1 GMEB2 ARID5B PER2 FGF9 FTH1 PBX3 MTRFR CDKN3 RBM5 RNF138 LOC728452 IRF9 CADM1 HES6 OSBPL5 GPSM1
LINC02076 CHCHD3 TSEN15 SMARCD3 FOXD2 HNRNPA1 PPME1 CLUH ZNF839 SAP30L OXTR TUSC1 ADM N4BP2 RLIG1 ATP5MK SNRNP35 CUEDC1 MDK SMG9 SCNN1D CCN1 MAN2B2 YY1AP1 CNTNAP1
FBXO31 RAI1 TENT4B TMEM216 PEA15 SLC22A23 TNFRSF25 AKAP7 STX11 PPP1R15A AGAP10P LOC389895 OGA ZNF544 ARHGAP33 RUNX3 CEP112 GABRA5 AKIRIN2 RAPGEF1 HABP4 PLCXD1 ZNF767P VGF ZNF195
ABHD12 ZNF281 ARL6IP1 ZNF699 ZNF585A RHBDF2 SEMA3E VARS2 ATP9A RAB36 KCTD5 TNK2 SCARF2 TCIM NKX6-2 HMGN2 SETD4 H4C14 FGD1 SRSF6 LANCL2 THY1 BLMH SNTA1 TIMM9
KHDRBS3 FGD5 DCLRE1C CPT1B LRRC56 HECW2 TOMM20 NBPF3 DYRK4 USP3 SAA1 NUFIP1 CCNB1IP1 ZNF101 FIMP1 CELSR3 RAP1GAP ZNF543 DYNLL2 JAG2 SMAD6 LINC00174 SNX6 ZNF26 NMU
ZZEF1 ICA1L PLD6 UNC119B CIB2 ING1 MAPKAP1 MKI67 FDX2 PAWR ZNF14 IQCB1 ZNF430 ABI3BP HROB ZNF548 RAB11FIP5 CCNE2 DENND10 DENR MRPS30 APOE EGR2 PGGT1BP1 ANKRD24
ZNF586 CEP19 RAB11FIP3 ZNF549 ZNF200 EMILIN2 CDCA7 PRKCI SLC45A4 H2BC8 POC1A TUBB3 SLC27A2 MED10 SRF PIEZO1 DRAM2 NPIPB15 PRSS27 RNF227 COPZ2 SLC16A12 RND3 ZFP30 MFAP5
CEP95 TBCE TVP23C ADGRG2 PLEKHF1 SHISA8 LSMEM1 AARSD1 PELI3 BEST1 VRK2 URB1-DT GFRA1 CALU SCRIB MPPE1 EIF5 TTC21A LINC01465 SPHK2 PLCG2 FAM120AOS DDX46 GDF9 NUDT19
ZNF517 IRS2 BRD2 NPPB NFYB RNF115 BCDIN3D GATA5 ZNHIT2 FBXL6 ITPA ZNF256 SUV39H1 EID2B KIF1A MT1P3 GPNMB DGCR6 ZNF431 FAF1 SAPCD2 CXCL16 LRRC37B LPP TNPO2
CFAP300 ZNF287 CREB1 DKFZp451A211 BAIAP2 PGBD5 C1R RCN2 MYL9 PPM1A NOP58 NOTCH1 SLC66A3 TOR3A BBS1 TATDN2 ADM2 ACSL1 FOS NR2F2 WHR1 CTBP2 INHBE CKS2 MAP1B
PPP4R4 SOX8 PTP4A1 LOC400464 NRAS ACYP2 AS3MT TXLNA MRPS10 SIVA1 KCND1 UNG HMGN1 AFF3 ABCB6 TMEM62 MSC LOC401317 PAPPA DMWD ECHDC2 SETD9 SMS IRF5 HEY2
RNF169 ESPNL CEBPB IL32 KCTD18 SNAPC4 ZSCAN12 RBL1 SLC9A8 FCSK RNASEH1 POLR3C TMEM134 ZNF160 CPQ LINGO1 ODC1 ALDH1L2 SIRT7 GRAMD2B TIMM29 ZFAND3 TELO2 UPP1 CREB5
CYP27B1 RCOR2 KLHL36 YRDC ABTB2 ORC6 RAB5A REXO5 CRAMP1 SPDL1 ENDOV USPL1 CDT1 RASSF7 PDXK B4GALT1 TNFAIP3 TCEAL7 PHF2 MED29 RIF1 FH INSM2 CLEC4A ARRDC3
G3BP2 TMEM200C CLIP3 CNDP2 TMEM70 YWHAH SERPINH1 CD276 IRX2 ZNF500 B4GALT7 FAIM2 TRUB1 SRSF11 MTR POLR3GL CCNQ SNX10 RNASET2 CACNA2D2 ZNF296 ORMDL3 RRM2 ARL4A IL17RB
DGKQ FLAD1 ZNF502 HSCB LRCH4 ZNF654 USP16 PRR35 RSPH3 AP5Z1 XPOT PTPN1 CSPG4 TXNIP IFT43 PTCD1 FOXF2 ZNF410 TIPIN RARS2 BRF2 HMGN4 SCG2 TNKS INF2
LOC728715 NKX2-5 NUPR1 OVOL2 ITPRIPL2 HAS3 AGAP1 GABPB1 ZNF185 NR3C1 CIAPIN1 MSTO1 TAF9B YJU2B CLK1 GPC4 HS3ST3A1 TCFL5 SRSF10 TLK2 RAB2A NPIPB11 HNRNPA0 RNFT2 SMCHD1
NCOA1 DIO2 CLBA1 CCDC66 ZGPAT KCTD15 SEMA4C VLDLR ZFYVE21 SIAH1 DHRS2 GOLGA2P10 TSLIG1 WWP2 INPP5J CRY1 MAP2K4 DYNC1LI2 IGFBP5 PDZD4 RIT1 INTS12 IRAK4 WWC2-AS2 LRRC58
CBX4 TPM1 GORAB CLCN2 NFX1 CYP11A1 RDX ZNRF3 RHBDD2 MRPL33 PLCB4 SPRYD3 TUBB6 RASSF1 HCP5 OLR1 DEDD2 NOXA1 MTX3 ZKSCAN8P1 ZNF319 DORIP1 SLC41A3 ANKRD36B ARHGAP20
TAGLN2 MEX3D AGAP6 ZNF471 CRACDL CNOT6 NEURL2 SUGCT CNOT7 ABHD11 RNF103 UBL3 LZTFL1 HLA-F LOC645895 KLHL22 ZDHHC7 YTHDF3 PPM1E DHFR2 PRKRIP1 LOC441087 RNF144B RCC2 ETS2
SLC12A4 STK33 ZRANB1 BAX MAP3K6 ARPC5L EMILIN3 LOC283683 ELOA DDX31 WASH5P TMEM79 XTBD1 IRF7 ZNF696 IRS1 ZNF462 TMEM254 FOXP4 C11orf71 CEP15 DDIT3 ZNF282 FOXO3 PLEKHF2
UBLCP1 LIME1 VPS35 CAND2 TRNP1 STAG3L4 CASP3 DNAL4 TUFT1 UBXN4 JRKL HAND1 ZNF441 RP9 SLC35H1 ATP6V0B UAP1 ITPKA FBXO5 YY1 C4orf36 MAGOH SDC4 TUBB2A ZCCHC7
ZNF625 FYTTD1 TSPAN17 LOXL4 MST1 ATP6V0E2-AS1 LGALSL LINC00467 NGRN CALD1 NECAB2 ARIH2 PTBP2 LMTK3 TMED9 KLF2 BTBD6 RFLNA DDX51 H2BC9 ID2 SRSF2 RHNO1 CEP41 PHRF1
FKBP5 DIS3L GNA13 AKIP1 RNF31 PITPNA SMARCD2 RYBP SPACDR ZNF7 ANKRD30BP1 MAPKAPK5 TMEM86B CDH23 PBX2 PHF21B NCS1 DDX27 TRAPPC2 CTSH BRSK1 PSG4 TRAPPC8 ANKRD9 LONRF2
GADD45G ZNF529 RHEB ZFX COX19 NBPF9 LARP1B PFN4 FZD9 DHRS4L1 FLJ30679 LPIN2 CHFR RABGGTB RFXAP LONRF1 MYDGF KDELR2 MISO1 LZTS1 ZNF165 RTN4IP1 VAX2 P4HTM PRKCE
CDAN1 RET MTIF2 NLRX1 RIMS3 PRPF6 CRAT PHIP PIDD1 COPZ1 ENO3 SRRM2 FZR1 CTSV TMEM209 DUSP8 FAM53B H1-10 HES4 MUTYH CDCA4 QKI DNAJB2 ZNF746 NR1D2
INO80 ZNF383 RGN SH3GL3 LOC642817 MAU2 CIBAR1 ZNF354C UFL1 FGFR3 AFF4 IDNK MIR503HG GSPT2 ZBTB40 OR51D1 LPGAT1 ATF5 CSNK1E ZNF773 SOX18 MAGT1 MCOLN3 ARHGAP23 VAMP7
TSPOAP1 SDSL MARCHF5 NUDT11 FSD1L RAE1 SLC7A11 GRWD1 AXIN1 THG1L H4C3 MAP4K1 LHX2 TPRA1 ZNF12 PTPN21 RHBDD3 ZNF800 KCNG1 RASD1 CDKN2D INTS6 ALPP ITGAE DHRS4
NCK2 ASAP3 WWC1 NUBPL ZNF512B ZDHHC11 LIAS PAQR4 UNK HEYL ZNF177 STOM N4BP3 CHSY1 SLC25A51 PLCG1 RIPPLY3 ZSCAN18 DIP2C RBPJ STT3B BRI3BP CHMP4A BFSP1 BAMBI
MAP6D1 DYRK2 SBDS NBPF11 IGFBP3 CAMK2B NEUROG2 MEST SERPINE1 LOC642947 SLC7A5 APPBP2 ACTMAP TMEM98 SAPCD1 GABBR1 CRELD2 MTHFD2L LTO1 GDF15 RNF6 GLUD1 BANF1 HOXD8 NOL12
HACD3 DAPK2 ZNF514 AUTS2 LOC143666 P2RX4 PAAF1 VPS37C PAGE3 LRRC26 TBC1D23 CELSR2 UPF3B SEC14L4 FEM1C ZNF322 ZNF74 BAK1 ID1 MTURN ABCC3 ATIC CLDN15 MAP1LC3A EIF2AK2
R3HCC1 ZNF653 MCRIP1 ORC5 INA RIMS4 ZNF77 CDC42EP1 WSB1 PVR ARL2BP GREM1 CWC15 CSAD BUD13 UBE2G1 INHBB AIRIM ACTG2 FKBP2 RBAK ZNF394 LRRC75B CLK4 ADGRL1
SLC49A4 E4F1 LRP3 CIRBP OXCT2 TXNRD1 CBFB FAM53A FSCN1 ZNF75A MEF2A ZNF789 RABEP1 ZNF613 ADO NEURL3 CCDC149 UBE2A INSYN1 RNPS1P1 XBP1 KTI12 LOC399900 ING3 MTCL2
DDIT4 STAG2 TIGD2 MEPCE NEK8 PCM1 C5 ADCK2 TRABD GIT2 QDPR GOLGA7B USP30 ARID1A HSPB1 MED30 RCN1 MAPK8IP1 RASD2 RBM24 CCNL1 C6orf52 RABL2B DLK2 R3HCC1L
MATN2 TSPAN33 KCTD9 GPCPD1 SLK CASZ1 LILRB3 MSRB2 FAM76B ACAD11 ALDH1L1 GDAP1 TRMT112 ZNF721 DOCK3 KAZALD1 IRAK3 PDCD7 SBK1 LOC401218 MSRB3 CHD2 RAB3IL1 KCNH6 TRIM11
CSDE1 IGFBP7 FRMD3 CAPN7 RASL11B PARP6 PSMA7 WDR90 NPTX2 GUSBP4 OSER1 SPAG9 GINM1 PTRH1 FN3KRP DOCK9 DOK4 GIN1 DNAH1 CAMKK2 ZFP90 WDR73 FAM13B CCT6A2P HRK
RB1CC1 CGRRF1 PLXNA3 ZNF525 CHDH RFWD3 OGFRL1 PCK2 TMEM44 HEBP2 PITHD1 ERCC2 URI1 ZBTB21 ARPC3 PLEKHM2 ZNF302 ZFPM1 NR0B1 MIEF1 TAPT1 ARL4D IMMP1LP1 CDV3 SLC2A8
TBP ITFG2 DDX50 ANKRD36C TPRN RHOB SESN2 NT5C3A CENPS RABGEF1P1 RIC8A TBC1D22B NPIPB8 CRIM1 TIGD7 RBM3 TRAF3IP2 LARGE1 GSTM1 ANXA8 ARHGEF6 TATDN1 RILPL1 PRORSD1P NSMCE1
WDR83 ELL2 SPPL2A VCPKMT WDR1 TJAP1 C9orf50 CAMSAP2 HELZ2 ZNF217 RECQL4 KRABD3 TRIT1 TRPM4 MAFB VAV2 PTCD2 SRXN1 ZIK1 TMEM9 MBIP ZNF550 RPP38 LCAT JUN
CASP2 ZNF823 EMC9 SIK1 ZMYND19 DEXI LAMA5 IL17F HIGD1A ZMAT3 RNF150 PNMA3 ZNF671 CD81 BEX1 CLIP2 NDE1 SCAP CCM2L WTIP GSTZ1 HNRNPU RBSN ZSCAN32 CIART
FAR2 ZNF614 ZNF335 PNCK BCCIP RELL2 TBL2 SLC24A1 USP49 ST7 ZNF841 GUSBP8 LTB4R NRBP2 EGLN2 PLD3 BRPF1 CENPL HOXB2 MTCP1 TTC38 ITIH5 ULBP1 PXMP2 SPACA9
ATXN2 GBGT1 INPP5E MAD2L1 SLC44A2 DIABLO AGPAT2 PRSS53 TLL1 PIAS2 BTG3 H3-3A THAP1 FAM220BP PCED1B PTS TP53I13 ANO2 SYMPK SLC3A2 TRIM56 ZFAND2A PARP16 LRRC74BNL AUNIP
A4GALT LCN2 POFUT2 IL10RB LEF1 ADAP1 KMT2B LPAR2 GATC EBAG9 TMEM40 ZSCAN21 LIPT1 CLDN1 SLC27A3 COX6B1 NAV2 STXBP6 DPP7 FBXO6 YDJC TSTD2 TRIP4 PBLD LIMD1
PAQR3 NPHP3 CORO1A FRMD6-AS1 LYN ZNF280B GTF2IP20 FBXL12 KLF10 DCLK2 SPSB2 NXN ZNF687 NDUFAF3 ZNF627 ZNF787 RNASEH2B TTL PRPF4 MYL5 DET1 ZNF23 SBF1 LIMCH1 ZNF669
LILRB1 PARG THUMPD2 CCNJ TAGLN VASH1 SIX5 ZNF347 LRP5L MRPL58 MT1E ZMYM5 KCNS1 TRAIP SLC26A11 TRIM61 MKNK2 VPS9D1 ATOH8 ATF3 INSM1 FICD SYNC SLC6A17 CPSF4
FRAT1 AFG2B MET RASEF LKAAEAR1 NBPF14 NPY ATP2B1-AS1 MED1 SRRM3 ULK2 PHLDB2 ZNF433 SNTB2 EXOSC6 SELENOM BICRA WDR70 EEA1 VHL PHLDA3 LINC01554 EZH2 PSEN1 FEM1A
MCRS1 ZMAT5 OSGIN1 MYL12A CEBPD B2M WAC CREBBP DDX10 RRN3 FASTK WDR76 HNRNPUL2 SARM1 RELB ANKRD13A MTHFD2 ERMARD ZNF480 ATP6AP1 ARL14 ZNF777 KPNA4 RHOBTB3 TAMM41
HSPA12A ANKDD1A BCAS4 XPNPEP3 ADAM15 GANAB INTS14 SORBS3 SFMBT1 PSMC3 BAIAP2L2 PARVA KMT5B ZNF598 IRX4 ZNF689 CPD EIF1 FAM220A IMMP2L CDS1 LYL1 IER5L TMEM116 SMG1
ZNF594 ZNF16 IFRD2 SLC6A13 ZNF670 AKNA IFRD1 SLC25A25 MTRF1L CGB5 P2RY11 ATG12 NOCT HEMK1 NPIPA1 SEPTIN5 AJUBA HPS6 SNCA CNOT9 TBX2

Genes that go down (1703):
AADAC, ABCB9, ABCC1, ABCC5, ABCD1, ABCF3, ABHD10, ABHD14B, ABHD17C, ABHD4, ABHD6, ABTB1, ABTB3, ACAD8, ACAT2, ACBD7, ACLY, ACO1, ACO2, ACOX2, ACSL4, ACTR1A, ADAM19, ADAT3, ADCY10P1,
ADGRG1, ADIPOR2, ADORA1, ADORA2A, ADORA2B, ADRB2, AFAP1, AFF1, AGFG2, AGPAT5, AGPS, AGTRAP, AIFM1, AIP, AK2, AK3, AKAP10, AKAP11, AKAP13, AKR1B1, AKR1C3, AKR1C4, ALAD, ALDH1A3, ALDH2,
ALDH6A1, ALG8, ALKBH6, ALPK1, ALPL, AMACR, AMD1, AMDHD2, AMMECR1, AMN1, AMOT, ANGEL1, ANGPTL2, ANKHD1-EIF4EBP3, ANKRD10, ANKRD17, ANKRD28, ANKRD35, ANKRD46, ANKRD50, ANKS1A, ANO10, ANO6, ANPEP, ANTXR2,
ANXA10, ANXA2R, ANXA6, AOX1, AP1S1, AP1S2, AP2A2, AP2B1, AP2M1, AP3B1, AP5S1, APCDD1L, APEH, APEX1, APEX2, APH1B, APIP, APLN, APOBEC3B, APOBEC3C, APOBEC3F, APOBEC3G, APOOL, APP, ARFGAP3,
ARFRP1, ARG2, ARHGAP12, ARHGDIB, ARHGEF1, ARHGEF10, ARHGEF28, ARID2, ARL2, ARL4C, ARL6IP5, ARPC1A, ARRB1, ARSK, ASB13, ASB16-AS1, ASB9, ASF1A, ASGR1, ASS1, ATG4A, ATL2, ATL3, ATM, ATOSB,
ATP11C, ATP13A2, ATP1A1, ATP1B3, ATP2C1, ATP5F1A, ATP5F1D, ATP5MC1, ATP5MC3, ATP5ME, ATP6V0E1, ATP6V0E2, ATP6V1A, ATP7B, AUH, AZIN2, B4GALT3, B4GALT5, B4GAT1, BABAM2, BAG6, BAZ1A, BAZ2B, BBS2, BBS9,
BCAR3, BDKRB1, BET1, BID, BIN1, BIVM, BKGD, BLCAP, BMAL1, BMF, BNC1, BNC2, BOLA2, BPGM, BPNT1, BRD8, BRK1, BRWD3, BTBD10, BTBD7, BTD, BTN3A1, BTN3A2, BTN3A3, BZW2,
C11orf68, C12orf60, C12orf76, C14orf132, C16orf86, C19orf47, C1GALT1C1, C1orf115, C1orf21, C1QBP, C1QTNF6, C22orf39, C3, C8orf76, C8orf82, CA11, CALB2, CALCOCO1, CALM1, CALR, CAPN15, CAPNS1, CARD19, CARD8, CASP1,
CASP4, CASP7, CASTOR1, CAT, CBR4, CBX3, CBX5, CCAR2, CCDC134, CCDC17, CCDC18, CCDC32, CCDC86, CCDC9B, CCN3, CCND2, CCNG1, CCNH, CCNJL, CCT4, CCT5, CD14, CD320, CD34, CD40,
CD44, CD46, CD70, CD82, CDA, CDC23, CDC42SE1, CDCP1, CDH5, CDK11B, CDK2, CDK5, CDK5RAP1, CDK6, CDS2, CEMIP, CEMIP2, CENATAC, CENPF, CENPT, CEP162, CEP70, CFAP298, CFLAR, CGN,
CHCHD1, CHCHD10, CHCHD6, CHD1L, CHD4, CHD7, CHERP, CHM, CHN1, CHPF2, CHRAC1, CHRNB1, CHST1, CHST12, CHST14, CHST15, CHST4, CHST7, CIPC, CISD1, CITED1, CLDN11, CLDN12, CLDND2, CLEC16A,
CLIC5, CLLU1, CLMP, CLN3, CLP1, CLPTM1, CLSTN1, CMAS, CMBL, CMTM6, CNFN, CNIH3, CNPY2, COBLL1, COG2, COL12A1, COL13A1, COL15A1, COL3A1, COL4A1, COL4A2, COL4A5, COL4A6, COL5A2, COL5A3,
COL6A1, COL6A3, COMMD9, COPB2, COQ10A, COQ10B, COQ2, COQ8A, COQ8B, CORO1B, COX16, COX7B, CPNE8, CPS1, CPVL, CREB3L2, CRIPAK, CRIPT, CRMP1, CROT, CRYGS, CRYZ, CSF2, CSNK1G3, CST1,
CSTF2, CTC1, CTCF, CTDNEP1, CTDSPL, CTHRC1, CTSA, CTSC, CTSS, CTTN, CTXN1, CUL2, CUTA, CUZD1, CWF19L2, CXADR, CXADRP1, CXCL6, CXCR4, CXXC1, CYB561A3, CYB5B, CYC1, CYFIP1, CYP2R1,
DAAM1, DAD1, DAP, DARS2, DAXX, DBNL, DCAF1, DCAF12, DCAF15, DCAF6, DCAF7, DCBLD2, DCLK1, DCTN1, DCTN5, DCTPP1, DCUN1D1, DCUN1D3, DCUN1D4, DDA1, DDAH1, DDR1, DDX24, DDX3X, DDX41,
DEAF1, DEDD, DENND11, DENND1C, DGKG, DGLUCY, DHCR24, DHCR7, DHRS3, DHTKD1, DHX15, DHX30, DHX32, DIAPH1, DICER1, DLAT, DMAC1, DMBT1, DMXL2, DNAAF10, DNAAF19, DNAAF3, DNAJB1, DNAJC10, DNAJC12,
DNAJC13, DNM1L, DNPH1, DOCK11, DOCK5, DOP1A, DPAGT1, DPM2, DPM3, DPP3, DPY19L1, DPY30, DRAM1, DSE, DTX2, DUSP23, DUSP4, DUSP6, DUT, DYNC1H1, DYNC1I2, DYSF, E2F5, E2F6, EBI3,
EBPL, ECE2, ECH1, ECI2, ECSIT, EEF1E1, EEIG2, EFCAB14, EFHC1, EFHD2, EFNB1, EFR3A, EFTUD2, EHBP1, EHD4, EIF2A, EIF2B4, EIF2B5, EIF2S2, EIF3F, EIF3H, EIF3L, EIF4B, EIF4E2, EIF4EBP2,
EIF4G1, ELAC2, ELAPOR1, ELF1, ELK3, ELMOD2, ELOVL1, ELOVL6, EML3, EMP1, ENDOD1, ENG, ENTREP3, EPB41L3, EPDR1, EPHA2, EPHB1, EPHB2, EPHX3, EPN2, ERCC3, ERCC6, ERCC6L, ERGIC1, ERGIC3,
ERICH1, ERMP1, ERO1A, ERRFI1, ESPL1, ESYT1, ETFDH, ETNK1, ETV4, ETV6, EVA1A, EXOC6, EXOG, EXOSC4, EXT1, EXTL2, F2RL1, FAM114A1, FAM117B, FAM135A, FAM162A, FAM180B, FAM199X, FAM20C, FAM222B,
FAM234A, FAM234B, FAM3C, FAM43A, FAM43B, FAM89B, FAM91A1, FANCB, FARSA, FASTKD1, FAT1, FBXL16, FBXL2, FBXO2, FBXO3, FBXO34, FBXO40, FBXO43, FCHSD2, FDFT1, FDPS, FEN1, FGFBP1, FHL1, FHOD1,
FHOD3, FIG4, FKBP1A, FKBP1C, FLII, FLRT3, FLT3LG, FLVCR1-DT, FMNL2, FNBP1, FOCAD, FOXA1, FOXA2, FOXD1, FOXD4L1, FOXL2NB, FOXM1, FPR1, FRMD4A, FST, FUS, FUT8, FUZ, FYCO1, FZD3,
FZD8, GAD1, GALM, GALNT1, GART, GAS1, GBF1, GBP2, GBP4, GCHFR, GCNT2, GCOM1, GDAP2, GDE1, GFPT2, GHDC, GIMAP4, GIPC1, GLA, GLB1, GLCE, GLDC, GLI2, GLMP, GLRX,
GLS, GLT8D2, GMDS, GMIP, GMPR2, GNAI2, GNE, GNG11, GNG2, GNPDA2, GNPTAB, GOLGA8B, GOLIM4, GOLPH3L, GORASP2, GOT2, GPBP1L1, GPI, GPR3, GPRC5A, GPSM3, GPX3, GRN, GSDME, GSN,
GSS, GSTT1, GTF2F1, GTF2H4, GTF3C1, GTF3C2, GTPBP6, GTSE1, GYPC, GYS1, H2AZ2, H2BC12, H2BC5, HADHA, HARS1, HARS2, HAUS4, HCFC1R1, HDAC1, HDAC7, HDGF, HECTD1, HECTD3, HELLS, HERC3,
HERC4, HERC6, HES1, HHIP, HIBCH, HIF1A, HIF1AN, HIKESHI, HLTF, HMG20A, HMGA1, HMGCR, HMSD, HMX2, HNRNPA2B1, HNRNPR, HOGA1, HOXB3, HOXB5, HOXB7, HOXB8, HOXC13, HOXC4, HOXC6, HPCAL1,
HPS3, HPS5, HRCT1, HSBP1, HSD17B4, HSD17B6, HSD17B7P2, HSF1, HSPA1L, HTATIP2, HTRA1, HYAL3, HYI, ICAM3, ICOSLG, IDH1, IER3, IER5, IFI27L2, IFIT1, IFIT3, IFITM1, IFNAR1, IFT46, IGBP1,
IGFBP4, IK, IKBKE, IL12A, IL15RA, IL1A, IL1B, IL20RB, IL27RA, IL37, ILF3, ILK, ILRUN, IMP3, INCENP, INO80C, INPP1, INPP4B, INSIG2, INTS5, IP6K2, IPO4, IPO5, IPO8, IPO9,
IRAK2, IRF2BPL, ISCA2, ISG20, ISOC2, ITGA1, ITGA10, ITGA2, ITGA5, ITGAV, ITGB3BP, ITGB5, ITGB8, ITPK1, ITPR2, ITPRID2, ITPRIP, IWS1, JADE2, JAKMIP3, JMJD8, JMY, JUP, KARS1, KAT2A,
KAT8, KATNAL2, KATNB1, KBTBD2, KCNMA1, KCTD14, KCTD20, KCTD3, KDM4D, KEAP1, KGD4, KHSRP, KIAA1549L, KIF2A, KIFC1, KLC2, KLHDC3, KLHL12, KLHL18, KLHL23, KLHL28, KLK3, KPNA5, KRR1, KRT18P55,
KRT222, KRT36, KRT7, KRT8, KRT80, KRT86, L3MBTL3, LACRT, LAMB1, LAMB3, LAMC2, LAMP3, LDHB, LDLR, LDLRAD3, LDOC1, LEPROT, LIN28B, LINC00239, LINC02210, LIPA, LIX1L, LLGL1, LMBR1, LNPEP,
LOC647481, LOC728739, LPAR1, LPCAT3, LPCAT4, LRATD2, LRBA, LRCH2, LRIG1, LRP4, LRP5, LRPPRC, LRRC17, LRRC37A5P, LRRC45, LTA4H, LTB, LTN1, LY96, LYPD1, LYPD3, LYPLA2, LYRM4, MACF1, MACROH2A2,
MAF1, MAL2, MAMLD1, MAN1B1, MANSC1, MAP3K7CL, MAP3K8, MAP4K4, MAPK13, MAPKAPK2, MARCHF3, MARCHF9, MARCKSL1, MARS2, MAX, MBNL1, MBOAT7, MBP, MCCC1, MCM5, MCMBP, MCU, MCUB, MDH1, MECOM,
MED12, MED23, MED24, MED25, MED28, MEN1, METAP1, METTL13, METTL26, METTL3, METTL4, MFF, MFHAS1, MFN1, MFN2, MFSD1, MGAT1, MGST1, MGST2, MICOS13, MICU1, MID2, MIDEAS, MIER2, MIMS2,
MINPP1, MIR1915HG, MKNK1, MLEC, MLKL, MLLT11, MLPH, MME, MMP1, MMP10, MMP9, MMS19, MN1, MOGS, MON1B, MON2, MORC2, MPDZ, MPHOSPH8, MPI, MPLKIP, MPP4, MPRIP, MPST, MPV17L2,
MPZL2, MR1, MRE11, MRPL2, MRPL34, MRPL52, MRPL57, MRPS14, MRPS24, MRPS6, MSI2, MSMO1, MSN, MSRB1, MT1A, MT1G, MT1X, MT2A, MTG1, MTHFD1, MTM1, MTMR10, MTSS1, MUM1, MUS81,
MVB12A, MVK, MVP, MYB, MYCBP, MYCN, MYH15, MYL6B, MYO19, MYO1C, MYOF, MYPOP, MYRF, NAA38, NAA40, NAA80, NAB1, NACC2, NAGLU, NANOS3, NAT14, NAV1, NAV3, NBL1, NBN,
NCAPD2, NCAPD3, NCBP3, NCEH1, NCK1, NCKAP5, NCKAP5L, NDFIP2, NDUFA1, NDUFA13, NDUFA8, NDUFA9, NDUFB6, NDUFB8, NDUFS2, NDUFS7, NECAP1, NEFL, NEK11, NELFCD, NET1, NETO2, NEURL4, NF1, NFE2,
NFE2L3, NHLRC2, NHP2, NHSL3, NICN1, NICOL1, NID1, NIN, NIPAL1, NIPAL3, NIPSNAP2, NKX3-2, NME4, NME7, NOG, NOTCH3, NPAS2, NPFF, NR1H2, NR1H3, NR2E3, NR2F1, NRBP1, NRDC, NREP,
NRG2, NRIP1, NRP1, NRROS, NSDHL, NSF, NSMAF, NT5DC2, NT5E, NTHL1, NTM, NUB1, NUDCD2, NUDT1, NUDT5, NUMB, NUP188, NUP210, NUP214, NXPE3, OAF, OARD1, OAS3, OCIAD2, OGDH,
OGT, OLIG1, OMA1, OPTN, OR1I1, OR2T8, ORAI3, ORC2, ORC4, OSBPL10, OSBPL6, OSMR, OSTCP2, OTULIN, OXA1L, OXNAD1, OXR1, PACS1, PACSIN2, PAK6, PANK3, PARP4, PARVB, PC, PCCA,
PCCB, PCIF1, PCMTD2, PCOLCE, PDCD2, PDCD4, PDCL, PDGFB, PDGFRL, PDIA5, PDLIM1, PDPN, PDZD2, PECR, PEDS1, PEDS1-UBE2V1, PEG3, PELI1, PEX13, PFDN1, PFDN6, PFKL, PFKM, PGAM4, PGAP4,
PGBD3, PGD, PGLS, PGM2L1, PGP, PHB1, PHC1, PHEX, PHF1, PHF10, PHF20, PHF23, PHF3, PHF5A, PHKB, PHLDA1, PHOSPHO2, PHPT1, PI4KB, PIAS1, PIGG, PIGK, PIGN, PIGV, PIK3CB,
PIK3CD, PIK3R2, PIMREG, PIN4, PIN4P1, PIP5K1C, PIR, PITPNC1, PITPNM1, PITRM1, PKD2, PKM, PLA2G7, PLAGL2, PLAT, PLAU, PLCD4, PLCL2, PLD1, PLEK2, PLEKHA1, PLEKHG2, PLEKHH1, PLLP, PLOD2,
PLPP2, PLS1, PLSCR4, PLXNA1, PMEL, PMF1, PMPCA, PNKD, PNP, PNPLA2, PNPLA6, PNRC1, PODXL, POGLUT1, POLA2, POLD4, POLR1C, POLR2B, POLR2C, POLR2L, POLRMT, POMT2, POP1, POP5, POPDC1,
POPDC3, PPARG, PPAT, PPFIBP1, PPIAP66, PPIAP80, PPIC, PPM1G, PPM1H, PPP1CA, PPP3CA-DT, PPP3R1, PPP6R1, PPT2, PRCC, PRDM1, PRDM10, PRDM8, PRDX1, PRELID1, PREX1, PRKAA1, PRKAG2, PRKCH, PRKDC,
PRMT2, PROCR, PROSER1, PRPF8, PRR7, PRSS23, PRSS3, PRSS35, PRUNE1, PSD3, PSMA1, PSMA2, PSMB2, PSMB5, PSMB6, PSMB9, PSMD2, PSMD3, PTCH1, PTGER4, PTGES, PTGES2, PTGR3, PTHLH, PTMS,
PTOV1, PTPN12, PTPRCAP, PTPRE, PTPRK, PTPRM, PUDP, PUS7L, PXDN, QPRT, RAB11A, RAB11B, RAB17, RAB1B, RAB26, RAB29, RAB3IP, RAB40B, RAB5C, RAB9B, RABGAP1, RAD23A, RAD54L, RAI14, RALA,
RALB, RALBP1, RAPGEF3, RARS1, RASSF2, RAVER1, RBBP5, RBBP9, RBFOX2, RBM17, RBM45, RBMS2, RBMX, RDH10, RECK, REEP3, RELA, REP15, REPS2, RETREG2, REX1BD, REXO2, RFTN1, RFX2, RFX7,
RGP1, RGS17, RGS19, RGS20, RGS4, RHOG, RHOJ, RIDA, RIGI, RILPL2, RIMKLA, RIN3, RNASEK, RNASEL, RNF145, RNF26, RNF44, RNF5, RNF7, ROPN1L, RP2, RPA2, RPL10A, RPL10L, RPL12P38,
RPL13A, RPL18AP16, RPL22, RPL23A, RPL23AP37, RPL28, RPL34, RPS23, RPS28P4, RPS28P7, RPS4Y2, RPS9, RPUSD4, RRAGA, RRAGD, RSAD1, RTL6, RTN1, RTTN, RWDD1, S100A11, S100A13, S100A16, S100A2, S100A3,
S100A4, S100A6, S1PR3, S1PR5, SAFB, SALL2, SAMD3, SAMD4A, SAMD9, SAMM50, SASH1, SATB2, SC5D, SCARB1, SCD5, SCML2, SDHAF3, SEC14L1, SEC24C, SEC31A, SECISBP2, SELENOK, SELENOT, SEMA3A, SEMA4B,
SEMA4D, SEMA7A, SEPTIN6, SERINC2, SERPINB8, SERPIND1, SERPINE2, SETD1A, SETD1B, SETD3, SFRP1, SFXN1, SFXN3, SGSH, SGTA, SH2B1, SH2B3, SH3BGRL3, SH3BP1, SH3D19, SH3KBP1, SH3PXD2B, SHC1, SHFL, SHPK,
SHQ1, SHROOM2, SHROOM3, SIN3A, SIRT4, SIX2, SKAP2, SLC11A2, SLC14A1, SLC16A2, SLC16A4, SLC18B1, SLC1A3, SLC1A7, SLC20A1, SLC22A5, SLC25A12, SLC25A23, SLC25A37, SLC27A1, SLC27A5, SLC2A12, SLC33A1, SLC35A4, SLC35B2,
SLC35G1, SLC38A10, SLC38A12, SLC38A2, SLC40A1, SLC41A1, SLC4A11, SLC4A2, SLC5A3, SLC61A1, SLC6A6, SLCO2A1, SLCO4A1, SLFN11, SLFN12, SLIT2, SLITRK4, SMAD3, SMAP2, SMARCA2, SMARCD1, SMIM3, SMIM30, SMOC1, SMPDL3A,
SNAP47, SNRNP27, SNRPD3, SNUPN, SNX13, SNX27, SNX29, SNX33, SNX7, SNX8, SOBP, SOCS2, SOCS5, SOD2, SORBS1, SOX9, SP100, SPART, SPATA2, SPATA24, SPATC1L, SPATS2L, SPC24, SPC25, SPHK1,
SPOCK1, SPOP, SPR, SPRED2, SPRY1, SPRY4, SPRYD4, SQLE, SQOR, SRPX, SRPX2, SRSF8, SSH1, SSH2, SSR4, SSRP1, SSU72, SSX2IP, ST3GAL5, ST3GAL6, ST6GAL1, STAM2, STAMBPL1, STAP2, STARD10,
STAT2, STAT3, STAT6, STAU2, STEAP1, STEAP2, STIP1, STK10, STK36, STK39, STN1, STRA6, STRADB, STX1A, STX3, STX4, STX6, STXBP1, STXBP4, STXBP5, SUCLG2, SUGT1, SULF2, SUMF2, SUOX,
SUPT5H, SV2A, SVEP1, SVIL, SYDE1, SYNDIG1, SYNGR1, SYNJ2, SYS1, SYTL2, SYTL4, TAB1, TAF15, TAGLN3, TALDO1, TANC1, TANGO6, TAOK2, TAPBP, TAPBPL, TBC1D14, TBC1D4, TBC1D7, TBC1D8, TBCCD1,
TBCK, TBL1X, TBL3, TCEAL8, TCIRG1, TCN2, TCTA, TEAD2, TECR, TFAP2C, TFB1M, TFDP1, TFPI, TFPI2, TGFA, TGFBR2, TGFBR3, TGM2, THEM6, THNSL1, THOC6, THSD4, THYN1, TIAL1, TIGAR,
TIMELESS, TIMMDC1, TIMP2, TIMP3, TIMP4, TIPARP, TJP2, TLCD5, TLE2, TLE5, TLN1, TLR4, TM2D2, TM2D3, TM4SF1, TMBIM4, TMED1, TMED4, TMEM109, TMEM132A, TMEM135, TMEM140, TMEM143, TMEM158, TMEM160,
TMEM171, TMEM184B, TMEM200A, TMEM230, TMEM238, TMEM243, TMEM255B, TMEM256, TMEM45A, TMEM51, TMEM59, TMEM63A, TMEM87B, TMEM97, TMOD1, TMSB15B, TMTC4, TMUB2, TMX1, TNFAIP6, TNFRSF10A, TNFRSF10A-DT, TNFRSF11B, TNFRSF17, TNFRSF19,
TNFRSF1A, TNFRSF21, TNIP1, TNRC6B, TNS3, TOLLIP, TOMM40L, TOPORS, TOR1AIP2, TOX2, TP53BP1, TPMT, TPR, TPRG1L, TPST1, TRAF7, TRAP1, TRAPPC10, TRAPPC3, TRAPPC5, TRHDE, TRIB1, TRIB2, TRIM21, TRIM32,
TRIM38, TRIM5, TRIM7, TRIOBP, TRIP10, TRMT1L, TRO, TRPC1, TRPC4AP, TRPV2, TSACC, TSHZ1, TSKU, TSLIG3A, TSPAN10, TSPAN14, TSPAN5, TSPAN6, TSPO, TSPYL4, TTC3, TTC5, TTYH3, TUBAL3, TUBB4A,
TUBBP2, TUBG1, TUBGCP2, TUFM, TUT4, TWF2, TXK, UBA1, UBE2J1, UBE2L6, UBE2Q1, UBFD1, UBL7, UBR1, UBR3, UBTD1, UCHL3, UCK2, UCN2, UFC1, ULK3, UNC5A, UPF2, UQCR10, UQCRC2,
UQCRFS1, URB2, UROD, USP15, USP5, UST, VAMP1, VAMP8, VAPA, VAT1, VCP, VDR, VKORC1, VMA22, VPS13A, VPS25, VPS26C, VPS37B, VPS39, VPS51, VPS52, VPS8, VSIG1, VSIR, WASHC5,
WBP11, WBP1L, WBP2, WDR11, WDR19, WDR24, WDR36, WDR37, WDR41, WDR48, WDR59, WDR6, WIPI2, WLS, WNT5A, WNT7B, WRAP53, WSCD1, XKR8, XKRX, XPO7, XRCC1, XRCC6P2, XRN2, YARS2,
YPEL2, ZBTB33, ZBTB38, ZCCHC17, ZDHHC12, ZDHHC3, ZFYVE19, ZHX2, ZMIZ1, ZMYM3, ZMYND8, ZNF106, ZNF224, ZNF277, ZNF341, ZNF384, ZNF385A, ZNF444, ZNF512, ZNF580, ZNF589, ZNF646, ZNF706, ZNF75D, ZNF792,
ZNFX1, ZNHIT1, ZNRD2
